Organism: Homo sapiens
Source: Harmonizome dataset CM4AI KOLF21J CRISPRi Gene Perturbation Atlas
Set type: gene perturbation
Association: gene-gene perturbation associations by differential expression of gene A following perturbation of gene B
Measurement: gene expression by RNA-seq

Increased expression (279):
GALNT12, SCUBE2, GABARAPL1, NPIPB9, LAMP3, HNF1A, KLK7, LRRK2, RPL3L, IL1A, GPNMB, RFPL3, WNT3A, CRYBB3, ACY3, EMP1, RBM44, IRX1, MAGIX, GPR150, EVI2A, KLHL35, ZNF98, SHLD1, SERPINB3,
TPH1, FLRT3, CXCR2, PHF24, PCDHB4, GJA1, GNLY, KLRK1, SLC26A4, ELF4, AGTR1, FOXA1, COLEC10, SOX1, HLF, CELF3, ZNF503, PGAM4, PCDHB9, RXFP2, SLC46A2, HES7, PLK5, SARS2, OR1D2,
ADAT3, LBX2, PEAR1, IL2RB, ATOH8, MYO1G, MRC1, CPLX3, DLX4, CELA1, PDZD9, PTH2, KCNMB1, ZNF556, MS4A18, TMEM217, RGPD4, RGPD3, SLC28A3, SLC28A2, KHDC3L, THSD1, TPBGL, CSNK2A2IP, MYH7,
CEACAM8, IFNGR2, PROZ, MYEOV, GRAP, LY6K, SLC22A8, SDR16C5, LTB, DLK2, ZAR1, ZNF726, TEKTL1, CIMAP1B, LHFPL7, CLEC20A, TENT5D, GSTT4, AJM1, CALHM5, CCDC198, ASDURF, GBP6, ACE2, ZAR1L,
SLC22A25, CBLN3, CD79A, PSAPL1, NFATC3, NXPE4, TUBA3D, ARL5C, GGT6, PCDHA8, ZNF99, LRIT3, DNASE2B, OR10AG1, STARD6, PGA5, C9, C7orf57, CELA2A, RNF20, FAM186A, SLC9A2, UBL4B, TLR1, SLCO1B3,
HAND1, NOX3, SLC7A4, MAEL, PRRX1, EXTL1, LY6H, LYL1, MBTD1, DBX2, FUT6, GH2, SLC17A8, NAT16, APOL5, CHIT1, PURA, TOM1L2, HHIPL2, ZC3H11D, HSPB9, SHISA8, NXNL1, PLET1, ADAM2,
ZNF620, RAD51AP2, TBC1D10C, CAMK2A, NOX1, PKDREJ, SPATA3, PLA2G4E, LRRC32, ODF4, ALAS2, DUSP26, ABCG8, CLEC4F, ZSCAN4, SAMD7, TG, FOXS1, ERVV-1, HIGD1C, ANKRD30B, ORM2, GHRH, GIT1, FAT1,
CDH17, OPALIN, EOMES, SMPD1, ZNF835, SYT5, CNTN2, FGF7, SMCO3, C22orf31, SLCO6A1, CYP17A1, STOML3, CEACAM20, ZGLP1, NT5DC1, PLA2G12B, DMRT1, NR5A1, ATP6V0D2, C4BPA, RTN4RL1, OTOP2, TTC36, DNAH8,
GPRC5A, ANGPTL6, NCOA2, IFITM10, ADAM29, DND1, ZNF608, AP5B1, XKR7, SLC27A2, ORC3, PPARD, PIH1D2, ZC3HC1, TTLL1, CDK17, GABRB2, PRMT7, ZNF548, TMEM50B, LGR5, RANBP3L, VOPP1, SNTG1, RASGRP4,
ADPRS, PDZRN3, DBNDD2, TK2, C14orf93, CNOT6, UPF3B, MCF2L, NPIPA7, CENPQ, NUAK2, RUNDC1, EEF2KMT, RAB3B, SNUPN, FAM227B, ZBTB43, ZNF141, RIOK2, OTUD7B, DNAJB2, ARRDC3, FBRSL1, DNAJB1, PACSIN3,
TTI1, RPS14, CLPSL2, CEP350, ATF1, DENND11, TZMP1, APLP2, STARD5, CENPC, LIX1L, MKRN1, UGT8, ETFBKMT, APOBEC3F, PELI2, ATXN7L1, CARD10, CYP2R1, FNBP1L, IER2, C4orf46, SLC39A10, CCDC126, ZNF24,
OSBPL8, ZNF287, JRK, NMBR

Decreased expression (125):
- HHAT (hedgehog acyltransferase)
- SPDYE18 (speedy/RINGO cell cycle regulator family member E18)
- LAP3 (leucine aminopeptidase 3)
- ATP5MC2 (ATP synthase membrane subunit c locus 2)
- FAM50B (family with sequence similarity 50 member B)
- EDN1 (endothelin 1)
- ASIC1 (acid sensing ion channel subunit 1)
- EPC2 (enhancer of polycomb 2)
- LRRC66 (leucine rich repeat containing 66)
- RMI1 (RecQ mediated genome instability 1)
- ZNF688 (zinc finger protein 688)
- SRGAP3 (SLIT-ROBO Rho GTPase activating protein 3)
- TOR1AIP1 (torsin 1A interacting protein 1)
- DARS1 (aspartyl-tRNA synthetase 1)
- SLC22A4 (solute carrier family 22 member 4)
- GABRR3 (gamma-aminobutyric acid type A receptor subunit rho3)
- SYPL2 (synaptophysin like 2)
- SPMIP3 (sperm microtubule inner protein 3)
- KCTD14 (potassium channel tetramerization domain containing 14)
- RGS22 (regulator of G protein signaling 22)
- TMEM151A (transmembrane protein 151A)
- TMEM160 (transmembrane protein 160)
- FANK1 (fibronectin type III and ankyrin repeat domains 1)
- DOK4 (docking protein 4)
- TINCR (TINCR ubiquitin domain containing)
- GALNT3 (polypeptide N-acetylgalactosaminyltransferase 3)
- AIMP1 (aminoacyl tRNA synthetase complex interacting multifunctional protein 1)
- F7 (coagulation factor VII)
- GALNT5 (polypeptide N-acetylgalactosaminyltransferase 5)
- SPDYE2B (speedy/RINGO cell cycle regulator family member E2B)
- CALR3 (calreticulin 3)
- TBX20 (T-box transcription factor 20)
- DMXL2 (Dmx like 2)
- HLA-DPA1 (major histocompatibility complex, class II, DP alpha 1)
- THRSP (thyroid hormone responsive)
- PDE6C (phosphodiesterase 6C)
- DNAJC5G (DnaJ heat shock protein family (Hsp40) member C5 gamma)
- GPR26 (G protein-coupled receptor 26)
- BTC (betacellulin)
- TTLL9 (tubulin tyrosine ligase like 9)
- VCX3B (variable charge X-linked 3B)
- SPATS1 (spermatogenesis associated serine rich 1)
- TRPM1 (transient receptor potential cation channel subfamily M member 1)
- TFAP2E (transcription factor AP-2 epsilon)
- AQP3 (aquaporin 3 (Gill blood group))
- NGB (neuroglobin)
- SLC7A9 (solute carrier family 7 member 9)
- MAMLD1 (mastermind like domain containing 1)
- ATP10B (ATPase phospholipid transporting 10B (putative))
- H3C1 (H3 clustered histone 1)
- PRSS55 (serine protease 55)
- ZNF534 (zinc finger protein 534)
- TMEM86B (transmembrane protein 86B)
- RASA4 (RAS p21 protein activator 4)
- CD70 (CD70 molecule)
- SHQ1 (SHQ1, H/ACA ribonucleoprotein assembly factor)
- WDR75 (WD repeat domain 75)
- CERS2 (ceramide synthase 2)
- MEGF8 (multiple EGF like domains 8)
- TTC21A (tetratricopeptide repeat domain 21A)
- SORBS3 (sorbin and SH3 domain containing 3)
- POFUT1 (protein O-fucosyltransferase 1)
- GMEB1 (glucocorticoid modulatory element binding protein 1)
- GTF2H2 (general transcription factor IIH subunit 2)
- PIM2 (Pim-2 proto-oncogene, serine/threonine kinase)
- KLHL31 (kelch like family member 31)
- CORIN (corin, serine peptidase)
- IAPP (islet amyloid polypeptide)
- BNIP1 (BCL2 interacting protein 1)
- GPR108 (G protein-coupled receptor 108)
- CHRM2 (cholinergic receptor muscarinic 2)
- ALG2 (ALG2 alpha-1,3/1,6-mannosyltransferase)
- BAAT (bile acid-CoA:amino acid N-acyltransferase)
- PCDH19 (protocadherin 19)
- GBGT1 (globoside alpha-1,3-N-acetylgalactosaminyltransferase 1 (FORS blood group))
- MAP1LC3B (microtubule associated protein 1 light chain 3 beta)
- KATNBL1 (katanin regulatory subunit B1 like 1)
- ZNF764 (zinc finger protein 764)
- RAMAC (RNA guanine-7 methyltransferase activating subunit)
- DPY19L4 (dpy-19 like 4)
- NDRG3 (NDRG family member 3)
- ZFR (zinc finger RNA binding protein)
- LIMK2 (LIM domain kinase 2)
- DHPS (deoxyhypusine synthase)
- SUSD5 (sushi domain containing 5)
- PKNOX2 (PBX/knotted 1 homeobox 2)
- NELFA (negative elongation factor complex member A)
- LSM5 (LSM5 homolog, U6 small nuclear RNA and mRNA degradation associated)
- DGAT2 (diacylglycerol O-acyltransferase 2)
- PRKACB (protein kinase cAMP-activated catalytic subunit beta)
- RBM34 (RNA binding motif protein 34)
- CNOT9 (CCR4-NOT transcription complex subunit 9)
- ACTN2 (actinin alpha 2)
- SPAG1 (sperm associated antigen 1)
- TRAP1 (TNF receptor associated protein 1)
- GCHFR (GTP cyclohydrolase I feedback regulator)
- GALNT7 (polypeptide N-acetylgalactosaminyltransferase 7)
- SYS1 (SYS1 golgi trafficking protein)
- VEGFC (vascular endothelial growth factor C)
- MYCBPAP (MYCBP associated protein)
- TMEM63A (transmembrane protein 63A)
- SMOC2 (SPARC related modular calcium binding 2)
- PUM3 (pumilio RNA binding family member 3)
- PIAS1 (protein inhibitor of activated STAT 1)
- VHL (von Hippel-Lindau tumor suppressor)
- PIAS2 (protein inhibitor of activated STAT 2)
- PDCD6IP (programmed cell death 6 interacting protein)
- PRRC2A (proline rich coiled-coil 2A)
- CRYBG3 (crystallin beta-gamma domain containing 3)
- UQCC6 (ubiquinol-cytochrome c reductase complex assembly factor 6)
- CUX2 (cut like homeobox 2)
- SNTG2 (syntrophin gamma 2)
- GRINA (glutamate ionotropic receptor NMDA type subunit associated protein 1)
- FAM114A1 (family with sequence similarity 114 member A1)
- APBA3 (amyloid beta precursor protein binding family A member 3)
- HMGN3 (high mobility group nucleosomal binding domain 3)
- CCDC169 (coiled-coil domain containing 169)
- EVPL (envoplakin)
- NEB (nebulin)
- AFF3 (ALF transcription elongation factor 3)
- HNRNPD (heterogeneous nuclear ribonucleoprotein D)
- TAOK2 (TAO kinase 2)
- CD46 (CD46 molecule)
- SAC3D1 (SAC3 domain containing 1)
- SYCE1L (synaptonemal complex central element protein 1 like)

Gene list: DNAJC28
DnaJ (Hsp40) homolog, subfamily C, member 28.  (NCBI Entrez Gene Database, 54943)
